Organism: Homo sapiens
Source: Enrichr library MCF7 Perturbations from GEO
Set type: genes differentially expressed in MCF7 cells after a perturbation
Resource: http://www.ncbi.nlm.nih.gov/geo/

Up-regulated or higher (418):
ABCE1, ACP6, ACTB, ACTR3, ADNP, AHCY, AIDA, AKR1C1, AMD1, ANP32A, ANXA2, ANXA2P2, APH1A, APPBP2, AQP3, AREG, ARHGAP12, ARL4A, ARL6IP1, ARL6IP5, ARL8B, ARPP19, ASAH1, ASNSD1, ATOSA,
ATP1A1, ATP1B1, ATP6AP1, ATP6V0D1, ATXN7L3B, AZIN1, B2M, BAMBI, BASP1, BCAS3, BCL7C, BMI1, BOD1, BTBD1, BUB3, BZW1, BZW2, C1QBP, CAND1, CAPZA2, CCDC6, CCNB1IP1, CCND1, CCNG1, CCNI,
CCT2, CCT3, CCT4, CCT5, CD164, CD24, CEACAM5, CEACAM6, CEBPB, CHCHD1, CHMP2B, CIAO2A, CLDN7, CMPK1, CMTR2, CNBP, CNIH1, COPS3, CPNE3, CREG1, CSE1L, CSNK1A1, CSRP1, CTSL, CXXC5,
CYC1, CYFIP1, CYP1B1, CYP51A1, DANCR, DAP3, DARS1, DCPH1, DCTPP1, DDIT4, DDX21, DEK, DEPDC1B, DHX40, DKC1, DLD, DNAAF2, DNAJB11, DPY30, DSP, DUSP4, EEF1A2, EEF1B2, EEF1D, EEIG2,
EIF2A, EIF2S3, EIF3CL, EIF3E, EIF3G, EIF3H, EIF3I, EIF4B, EIF4G2, EIF5, ENOPH1, EPB41L4A-AS1, EPCAM, EPS8, ESRP1, ETF1, ETFA, FAM220A, FBL, FIS1, FMR1, FTH1, FUT8, FYTTD1, FZD6,
GABARAP, GALNT7, GARS1, GAS5, GCH1, GCSHP5, GDI2, GHITM, GNA13, GNAI3, GNB1, GNG5, GOLPH3, GPD1L, GTF3A, HACD2, HDGFL3, HEATR6, HIF1A, HIPK1, HLTF, HMBS, HNRNPAB, HNRNPK, HPRT1,
HSP90AB1, HSPH1, IER3, IER5, IFRD1, IMPDH2, INSIG1, INTS13, IRX3, ITGAV, ITGB1, ITM2B, JPT1, JTB, KIF5B, KLF10, KLHDC2, KPNA2, KPNB1, KRT80, KTN1, KYNU, LAMTOR1, LAPTM4B, LOC100129361,
LOC100506847, LOC728825, LOXL1, LSM1, LUZP6, LXN, LYPLA1, MAL2, MAPK6, MAPRE1, ME1, MEST, MFSD1, MGST1, MICU2, MMADHC, MOB1A, MREG, MRPL3, MRPL32, MRPL36, MRPS23, MRPS24, MSMO1, MYO1B,
NAA38, NAA50, NAE1, NAF1, NAP1L1, NBPF15, NCOA3, NCOA4, NDUFB11, NDUFC1, NDUFV3, NEK7, NET1, NGRN, NHP2, NMD3, NME1-NME2, NOL11, NOP58, NPTN, NQO1, NRAS, NRIP1, NUCLEOLIN, ODC1,
ORC3, PABPC3, PABPC4, PALLD, PARK7, PAXIP1, PBX1, PDCD10, PDLIM1, PEDS1-UBE2V1, PFN2, PHB1, PHB2, PITPNB, PKM, PLEKHF2, PLK2, PLOD2, PMEPA1, PNMA1, PNPT1, POLE3, POLR2H, PPA1, PPIL1,
PPM1D, PPP1CC, PPP1R15B, PPP3R1, PPT1, PRDX1, PRDX4, PRMT6, PSAP, PSMA1, PSMA7, PSMB3, PSMB4, PSMC4, PSMD12, PTGES3, PTP4A2, PTPRK, PTTG1IP, RAB10, RAB5A, RAB6C, RACK1, RAP2C, RASGRP1,
RBBP8, RBMX, RFC3, RHOC, RND3, RNF114, RNF149, RNPS1, ROBO1, RPF2, RPL12, RPL13A, RPL17, RPL19, RPL21, RPL22L1, RPL26, RPL28, RPL3, RPL34, RPL36, RPL4, RPL7L1, RPL8, RPLP2,
RPN1, RPN2, RPP40, RPS14P3, RPS29, RPS3, RPS5, RPS8, RPS9, RRAGA, RRP1B, RRS1, RTN3, RTRAF, S100A11, S100P, SARAF, SDCBP, SEC11A, SEC23A, SEM1, SEMA3C, SERBP1, SERF2, SERP1,
SET, SETP4, SF3B1, SLC12A2, SLC12A7, SLC25A24, SLC25A3, SLC25A32, SLC25A6, SLC3A2, SLC44A1, SLC7A5, SMG8, SMIM15, SNHG1, SNHG16, SNHG29, SNHG32, SNHG6, SNHG8, SNX5, SNX6, SOX4, SPIN1, SPPL2A,
SRI, SRSF1, SRSF2, SRSF6, SSB, SSR1, SSR4, ST13, STARD3NL, STARD7, STK39, STRAP, SYPL1, TAX1BP3, TCEA1, TDP2, TFRC, THAP12, TLNRD1, TM9SF2, TMED2, TMEM123, TMEM147, TMEM258, TMEM38B,
TMEM64, TMX1, TOMM20, TOP2B, TPD52, TRAM1, TRIM16, TUBA1A, TUFM, TXNDC5, TXNRD1, UBA2, UBE2E3, UBE2Q2, UBL3, UBQLN2, UBXN4, UGP2, UQCRFS1, UQCRH, USP1, USP14, USP32P2, VAMP7, VDAC1,
WASHC5, WDR12, XPOT, XRN2, YBX3, YME1L1, YTHDF1, YTHDF2, YWHAB, YWHAE, YWHAQ, YWHAZ, ZFAND1, ZFAS1, ZFP36L2, ZMPSTE24, ZNF146, ZNF217

Down-regulated or lower (182):
ACTG1 AGR2 AGR3 AHSA1 ANXA5 AP2S1 ARPC1B ARPC3 ATP5F1E ATP6V1F BCAS2 BEX3 BLVRB C14orf119 CA2 CBX1 CD63 CD9 CDH1 CDKN1B CEP15 CETN3 CFL1 CHMP2A CHMP5
CKS2 CLIC3 CMC2 COL21A1 COPG1 COPS5 COPS6 COX6C CSDE1 DCAF6 DKK1 DPM1 EEF1A1P9 ERH ERP29 FKBP3 FUNDC1 GAPDH GATA3 GLA H1-2 H2AC19 H2AJ H2AZ1 H2BC12L
H3-3B H3P6 H4C3 HDAC1 HMGB2 HMGN1 HMGN2 HNRNPA2B1 HNRNPA3 HSBP1 HSP90AA1 HSPA1B HSPA5 HSPA8 HSPB1 ID1 ID2 IFITM2 ISOC1 KARS1 KRT18 KRT19 KRT8 LDHA LDOC1
LGALS3 LINC00992 LMNB1 LPCAT1 LTAP1 MAGED1 MALAT1 MANF MGP MIR1244-3 MRFAP1 MRPL33 MT-ATP6 MT-CO1 MT-CO2 MT-ND2 MT-ND3 MT-ND4 MYL12A MYL12B MYL6 NCAPG2 NDUFAB1 NDUFB1 NDUFB3
NEDD8 NME1 NUCKS1 OAZ1 PEBP1 PFDN4 PKIB POLR3K PRC1 PSMA4 PSMC5 PSME2 PTMA PTMAP5 RAB13 RAB31 RAD23B RNASEK RPA3 RPL13AP6 RPL23A RPL27 RPL30 RPL35 RPL41
RPL5 RPL6 RPL7 RPL7A RPLP0 RPLP0P6 RPS17 RPS18 RPS2 RPS20 RPS23 RPS24 RPS25 RPS27 RPS7 RPSA SELENOS SELENOW SFXN2 SGK3 SLC25A5 SLC27A6 SLC38A1 SLC39A6 SLIRP
SMARCD2 SMIM14 SRP14 SRP9 ST6GALNAC2 TBCA TCEAL3 TCEAL4 TFF1 THOC7 TMA7 TMED9 TMSB10 TMSB4X TOB1 TPD52L1 TPT1 TRMT5 TSPAN13 TUBA1B TUBB TUBB3 TUBB4B UBC UBE2C
UBE4A UFC1 UGDH VBP1 XBP1 ZFYVE21 ZWINT

Gene list: transfection with siRNA targeting metastasis suppressor NME1 GSE53668 mcf7:240
Study: GSE53668
